# K562 LENALIDOMIDE 1ΜM 24H

Organism: Homo sapiens
Source: Enrichr library Sciplex Drug Perturbation Signatures 2025
Set type: genes differentially expressed after treatment with a drug or compound
Resource: https://jaspar.elixir.no/

Up-regulated or higher (500):
KMT2A, AGR2, DOT1L, ACO2, ASCC3, COG5, CSDE1, KDM2B, JADE1, TTL, ATP5F1B, AHCTF1, LRP10, MICU1, VPS72, TMOD1, SMC4, FLNA, SLC9D1, ARL8B, FAM222B, LATS1, SNX29, RPLP0, ACBD3,
PDIA4, CDC42BPA, CDH12, ZNF623, OSBP, ALDH1A1, PPP1R12A, ALKBH1, NT5C3A, SPG11, MOV10, RACK1, NCAPD2, FUBP1, COIL, SEC24A, ANP32B, MPRIP, NDRG1, MYDGF, KRT8, NSFL1C, PDIA3, TASOR2, PDE4D,
ORAI2, KIF21A, MITF, DSG2, ABCA8, FKBP14, RBL1, MTREX, EIF3A, PKP4, PPP6R3, ASPM, CD46, XKR3, SNRPB, BMP2K, PDCD11, TMBIM6, SIAH2, GNPDA1, PUM2, FAM3A, TFR2, MYH9, SSR2,
AKR1B10, MTR, UNKL, PDLIM7, XRCC2, PITX1, RPRD2, LARP1, RPS6, EPB41, PTPRJ, AKR1C1, STRBP, HSP90AB1, CCNI, GRSF1, EIF4E, EDARADD, CTSB, USP54, NIPBL, TPR, VAPB, DDX1, ZBTB38,
UBE2E2, KIF5B, SFT2D1, NFAT5, MED13L, NUCB1, USP8, TENT4B, SUCLG1, PI4KA, UNC13D, CSGALNACT1, VIM, MPHOSPH9, TMEM192, POLH, LRRFIP2, UBXN2A, SMAP1, GRB10, AKAP10, PPARGC1B, KNL1, XPO1, GAPDH,
DHRS3, ORC3, HMBOX1, IQGAP1, DGCR2, SNRNP200, TRPV2, TSC22D1, EML4, LRPPRC, CD58, SPATS2L, CMC4, CCDC57, SETD1B, RPAP2, NF2, SARS2, IMMP2L, MYO3B, HSP90AA1, MGA, NLRP1, CAPZA2, CPED1,
NEMF, HMGB2, HMGA1, ARIH1, LRRC8B, PHF14, SRGAP2C, FOXRED1, KIAA0319L, SNRPC, BMAL2, CBX5, ANO10, SRRM1, GATAD1, PHYKPL, POM121, ST3GAL1, VPS54, POLK, NOCT, MAML2, SMARCC2, NUP62, SMG5,
AKR1C2, PDCD7, ZFR, ARID2, DCAF7, AGO1, NEBL, SORT1, TMOD3, NCAPG2, VPS25, TMEM263, SH3BP5, DYNC1H1, CMBL, STAT5A, C1GALT1, CD44, SND1, ERC1, UBE2B, ELF2, MMUT, MPZ, COX4I1,
AGPAT3, RAPGEF1, RPS11, GFOD1, TMEM164, NOL8, FAT1, LRRFIP1, SF1, UBAP2, RPL11, NDUFS1, GMPR, ACVR1, SCD, FDFT1, SAPCD2, SNX9, TGFB1, CEP57, PEAK1, LETMD1, MICAL3, CFAP251, MAST2,
ZNF609, TACC1, FBXL2, PPM1B, CR1L, ACBD6, XXYLT1, CLIC1, FAM193B, PPIB, UNK, TBCD, ATP8B2, RPL7A, SRSF4, CUTA, RPL13A, NFATC2, PRDM2, ST7L, DNAJC8, LIMD1, CKAP5, H4C8, RLF,
DDX18, RPS2, PIK3CB, GALK2, KDELR1, TOX4, LOC112694756, HNRNPA1, CDC42BPB, ACTR2, HSPA5, CHLSN, RPL15, PRKCA, KIF13A, PFKFB4, WWP2, HSD17B4, GBE1, RRM1, MECP2, DCAF6, ABHD8, TCF20, MRTFB,
SSB, FTH1, PLK1, PSMC5, ATP2A2, EEF1A1, COA1, IMMT, CCNT1, PIK3CA, CSNK1G2, HMBS, SRBD1, CPPED1, CNOT4, SLC4A2, LGR4, SOS1, CENPE, ZMYM2, GLE1, MED15, TRAPPC11, SDHA, TXN2,
CTDSPL2, PAXIP1, CRBN, RPL32, BTBD9, ATAD2, TOP3A, RBM15, ABCC3, CALR, ZFAND6, PEX6, RPLP1, APPBP2, MTHFR, DENND6A, PRPF8, AKAP9, IGSF1, ATAD5, KRT18, MMS22L, SMARCC1, LMAN1, ZDHHC9,
NARS2, SLC6A6, PLIN3, TPM4, SPRED2, FN1, NR2F2, SLC25A37, NUDT3, ESR2, TBL1XR1, ATXN2, WNK1, ZNF273, MORF4L1, MBTD1, ERBIN, ESYT2, RPS3A, NUCKS1, P4HB, BRCA1, DCBLD2, GNB1, SMIM44,
SLC3A2, MTPAP, TRIM27, SET, BLVRB, BICD1, DGCR8, ATAD2B, BPTF, CHAF1A, RNFT2, CYRIB, SLC6A8, CFAP161, PA2G4, TRIM66, H3-3B, RIOK3, RPL10A, AK3, TTF1, TPK1, POLR1A, PHACTR4, GDI2,
NKTR, PTPN11, EIF2AK4, TMPO, ITGA5, USP14, PHGDH, VPS13C, LRIF1, NMU, ITPR1, CCDC88A, NPLOC4, FAM117A, HYOU1, EVI5, MACO1, UBR3, SERINC3, WWP1, JUND, MAPK8, PSMD13, PNPT1, MTUS1,
COXFA4, PXMP2, CHD6, MAML3, MYO19, HDGF, PRKDC, TUBA1C, HBG1, XIAP, MFGE8, PAICS, SF3B5, ZNF195, SUMF1, STAT5B, RELN, SLC25A15, IMPDH2, ENO1, AHNAK, GPCPD1, LYN, KIAA0232, TIMCC,
HSP90B1, GOLT1A, SFTPA2, PARVB, CCND3, SACS, SMYD2, CSPP1, TCERG1, SBNO1, RBM20, IDI1, CAMKMT, WDR70, NOP56, NSD2, CHID1, PIGL, PTER, DOCK2, TBC1D14, FAM135A, RAB14, SLC27A2, TFPI,
RUNX1, TPI1, FANCI, POGZ, OTUD7B, RPS8, FOSL1, FRYL, CASS4, RBM39, THRB, SLC35E1, CHPT1, DNAH14, CPQ, CAPN8, UBE2K, SORBS1, RHCE, EIF5B, PTGER3, RPL35A, SIPA1L3, SNRPD3, PCMTD1,
IKZF1, ARHGAP24, ILRUN, HBA2, SH3KBP1, THOC2, ACTG1, PARP4, MCMBP, CASK, TRUB2, NQO1, STK24, CEP350, PICALM, NCOA1, DTD1, SLC25A1, CCDC91, GPR107, LNPEP, EYA3, SNX25, SPAST, NIPSNAP2

Down-regulated or lower (497):
ABCB8, ABCC5, ABHD3, ACACA, ACAP2, ACSL4, ACSS2, ADAMTSL4, ADGRB3, ADGRE2, ADGRV1, AGL, AHCYL2, AIG1, AK1, AKAP11, ALDH1A2, ALG5, ANAPC10, ANGPT1, ANK1, ANKMY2, ANKRD12, ANKRD17, ANTXR2,
ANXA1, ANXA7, APTX, ARFIP1, ARHGAP15, ARHGAP18, ARHGEF12, ARID1A, ARID4B, ARIH2, ARL13B, ARL15, ASXL2, ATF7IP2, ATG14, ATG7, ATP6V1A, ATRX, ATXN10, AUH, AVL9, AXIN1, BAZ1A, BAZ2B, BCAT1,
BCL2L1, BDP1, BLTP3A, BRAF, CAB39, CALN1, CAMKK2, CAPZB, CARS1, CBFA2T3, CBR4, CCNL2, CCT3, CDC14A, CDC45, CDC73, CDK6, CDYL, CELF2, CEP192, CEP85L, CFAP70, CFDP1, CFLAR, CHKA,
CHST11, CLASP1, CLCN7, CLNS1A, CLOCK, CLTC, CMIP, CMPK1, CNOT1, CNTNAP2, CNTRL, CORO2A, COTL1, CREB3L1, CREBBP, CRK, CRTC3, CTNND1, CUL1, CUL5, DAND5, DARS1, DCAF10, DCP1A, DCTN4,
DENND1B, DENND4A, DFFA, DHX32, DHX9, DIAPH3, DIP2B, DMD, DMGDH, DMTF1, DMXL1, DNAAF5, DNAJA3, DNAJC1, DNAJC6, DNM2, DNPEP, DOCK8, DPP9, DTNBP1, DYNC2I1, EEF1D, EIF3E, EIF4G2, ELOF1,
ELOVL6, ELP3, ENOSF1, EPN2, EPRS1, ERGIC1, ESCO1, EVL, EXOC2, EXOC4, FAF1, FAM13B, FAM168B, FAM178B, FAM193A, FAM241A, FANCC, FBXO28, FBXW7, FCHO1, FCHO2, FDPS, FER, FERMT3, FGF13,
FHIT, FLOT1, FNBP4, FOXP1, FRS2, FZR1, GALNT2, GAPVD1, GART, GDNF, GGNBP2, GIPR, GLB1, GLG1, GLYR1, GMPS, GNAQ, GNAS, GNGT1, GOLGA4, GOLGB1, GON4L, GPATCH8, GPC5, GRB2,
GSE1, GSK3B, GTF2IRD1, GTF3C4, GUSB, HBG2, HDLBP, HERC4, HIBADH, HIP1, HNRNPAB, HNRNPUL1, HP1BP3, HPCAL1, HYCC1, HYCC2, IBTK, IFT172, IL23R, INVS, IPO7, IREB2, ITSN2, JAK2, JMJD1C,
KANK2, KANSL3, KATNIP, KAZN, KCNK1, KDELR2, KDM2A, KDM3B, KDM4B, KDM5B, KIAA0513, KIDINS220, KIF11, KIF18B, KIF24, KMT2C, KMT2E, KPNA4, KRIT1, KTN1, LAMA5, LBR, LDLR, LDLRAD3, LMBR1,
LNX1, LRCH1, LRP12, LRP8, LRRC41, LRRC69, LSM14A, LUC7L, MAML1, MAN1A1, MAP2K2, MAP4, MAPKAP1, MARCHF3, MBD5, MBNL1, MBOAT2, MCPH1, MCU, MED4, MEIS2, METTL15, MFN2, MFSD11, MIB1,
MIER1, MKLN1, MMAB, MOB3B, MRRF, MRTFA, MSN, MTCL2, MTHFD1L, MTIF2, MVD, MYO1D, MYO9B, N4BP2L2, NAP1L1, NBAS, NCALD, NCOA3, NCOA4, NDUFAB1, NEK1, NEMP1, NFATC3, NFX1, NHP2,
NIBAN1, NOL9, NOP2, NR6A1, NSD1, NSMCE2, OCIAD1, OSBPL3, OSBPL8, OSBPL9, P2RX1, P4HA1, PAAF1, PAN3, PANK3, PARD3B, PARK7, PARN, PARPBP, PBRM1, PCMT1, PDS5A, PEX14, PGPEP1, PHACTR2,
PHC3, PHTF1, PIP4K2A, PKIB, PLCL1, PNISR, PPA2, PPARD, PPIL2, PPM1E, PPP3CC, PPP4R1, PRELID2, PRKAA1, PRKAR2A, PRKCB, PRKCSH, PRMT2, PROC, PRRC2A, PSME3IP1, PTK2B, PUM1, PUS7, R3HDM1,
RAB27A, RABGAP1L, RAD51B, RANBP10, RANBP9, RAPGEF2, RARS2, RBBP4, RBL2, RBM33, RBM6, RC3H1, RC3H2, RCC1L, RFX3, RFX7, RHEB, RHOA, RHOH, RHOT1, RICTOR, RMND5B, RNF149, RNF216, RNF24,
RPL22, RPL34, RPLP2, RPS19, RPS6KA5, RRAS2, RSBN1L, RSRC1, RTN3, RTN4, S100PBP, SAMD4A, SATB2, SCAI, SCFD1, SCN9A, SEC24B, SEH1L, SEMA3A, SETD5, SFSWAP, SGMS1, SH3GLB1, SIPA1L1, SLC20A2,
SLC25A17, SLC25A21, SLC33A1, SLC38A1, SLC39A11, SLC7A11, SLCO2B1, SLTM, SMAD2, SMAD3, SMAP2, SMARCA2, SMARCA4, SMYD3, SNAP29, SNX3, SORCS1, SOS2, SOX6, SPAG9, SPIDR, SPPL3, SPTBN1, SQLE, SRPK1,
SSBP2, SSBP3, SSX2IP, ST3GAL2, STAG2, STAU2, STEAP1B, STON2, STRN3, SUCLG2, SUPT20H, SUPT3H, SYNJ2, TAC4, TAF1D, TAF3, TAOK1, TAOK3, TBC1D5, TBCK, TCAF1, TCF3, TENM1, TFG, TIAM2,
TIMM17A, TM7SF3, TMEM131, TMEM135, TMEM217, TMEM41B, TMEM50A, TMEM87A, TNFAIP8, TNIK, TNKS, TNPO2, TPM3, TPX2, TRAK1, TRAPPC10, TRIM24, TRIM44, TRIM56, TRIT1, TRMU, TSC22D2, TTC28, TUBA1B, TUBGCP4,
TUSC3, TWSG1, TXNRD2, TYK2, UAP1, UBA3, UBAC2, UBE2D2, UBE2E3, UBE2V2, UBE4B, UBR5, UEVLD, USP32, USP33, USP48, USP6NL, UVRAG, VEPH1, VGLL4, VIRMA, VPS13B, VPS37A, VTI1A, WDR44,
WDR47, WHRN, WIPF2, WWC2, XPR1, YES1, YWHAG, YWHAZ, ZC3HAV1, ZDHHC20, ZEB2, ZFAND3, ZFPM2, ZMYND8, ZNF207, ZNF217, ZNF326, ZNF398, ZNF431, ZNF611, ZNF654, ZNF83
